Organism: Homo sapiens
Source: Enrichr library L1000 Kinase and GPCR Perturbations
Set type: genes differentially expressed after knockdown, knockout, mutation or overexpression of the named gene
Resource: https://clue.io/

Up-regulated or higher (300):
ACHE, ACSL6, ACTG1, ADAM18, ADGB, ADRA1B, ADRB1, ADSS2, ALDOAP2, ANGPT4, ANKH, ANKLE2, ANKMY1, ANXA2P3, APC, ARHGEF11, ARHGEF2, ARMH3, ARSD, ASPH, ATOSB, ATP8B3, ATXN3L, B3GALT1, B3GALT5,
BAIAP2, BCL2, BMP10, BRSK2, C13ORF41, CABP5, CACNA1F, CADM4, CAMK2B, CAMK4, CAMSAP1, CCDC181, CCNK, CCT8L2, CD63, CDKN1A, CDKN2D, CEP170, CEP97, CFAP43, CFAP46, CHMP1B, CHRNA6, CHRNA9, CLIP4,
CLTC, CNKSR2, COQ8A, COQ8B, CTAGE11P, CTNNA1, CTSD, CYP2A13, CYP2F1, CYP2R1, CYTH1, DBP, DDX25, DFFA, DHRS7, DKKL1, DLX4, DLX6, DNAH2, DNAH9, DNAI2, DNM1, DRD1, DRD3, EFCAB14,
EFCAB6, EMSY, ENTPD2, EPO, ERC2-IT1, ETV1, ETV3, FAM114A2, FAM182A, FAM182B, FAM20B, FBXO24, FGF3, FLJ13224, FNDC8, FOXB1, FOXD3, FOXL1, FOXN3-AS2, FSCN2, FYN, GAA, GABRG3, GCNT2, GIPR,
GJA9, GLRX, GNAS, GP5, GPR135, GPR6, GRIK1, GRK4, H2AC15, H2BC13, H2BC14, H2BC3, H4C7, HINT1, HOXA5, HOXA6, HOXA7, HOXD12, HSPA1L, HTR1D, IBA57, IBSP, ID2B, IGLV6-57, IL1RAPL1,
IL3, INPP1, ITGB1, ITGB3, ITGB4, ITGB5, ITM2B, IZUMO4, KCNA2, KCNAB2, KCNE1, KIR3DX1, LAMB4, LAMTOR5, LILRA1, LILRA5, LMO1, LOC100507164, LOC145678, LRP2BP, LRRC23, LY6G5C, LY6G6E, MAFK, MAPRE3,
MLLT11, MPL, MRPL41, MSI1, MTSS2, MUSK, MVB12B, MYO7B, N4BP2L1, NACA2, NDUFAF5, NECAP2, NEUROG1, NFE2L2, NFKB2, NOP14-AS1, NPC1, NRL, NRP1, NRP2, NUP88, ONECUT2, OR10C1, OR10H2, OR7C1,
OTOR, OTUD7B, P2RX2, PAPOLG, PAX8, PBOV1, PCDHA5, PCDHA9, PCDHB11, PCDHGA1, PDC, PDE6H, PFDN1, PFKFB2, PFKFB4, PHF3, PHTF1, PHYHIP, PIK3CB, PILRA, PIWIL1, PKD2L2, PLEKHH3, POGK, POU4F3,
PPP1R2C, PPP2CB, PPP2R5B, PREX2, PRKAA2, PRKAR1A, PRKCA, PRMT8, PSMC2, PYGO1, QPCTL, RAB6A, RAB7A, RARB, RBM12B-AS1, RCE1, RGS12, RGS14, RGS7, RHEB, RIBC2, ROM1, RPGRIP1, RPL21, RPL39,
RPL9, RPS23, RPS28, RXFP3, RYR2, SAMD9, SEMA6C, SERGEF, SIRT4, SIX6, SLC13A2, SLC16A3, SLC19A4P, SLC25A42, SLC4A5, SLC8A2, SLCO5A1, SNW1, SOCS3, SOX1, SPACA9, SPATA1, SPEF1, SPIN2A, SQSTM1,
SSTR5, ST8SIA3, STMN3, STX6, SUV39H1, SYPL1, TAAR3P, TACR1, TAL1, TAOK2, TAS2R7, TBX10, TBX6, TCP10L3, TECTA, TEF, TEKT2, TERF2IP, THPO, TIMP2, TMSB10, TNNI3K, TNP2, TONSL, TPSD1,
TPT1, TRAPPC3, TSKS, TSNAXIP1, TTC22, TULP2, UBC, UBE2A, UBE2B, UBTD1, UCP3, UNC93A, UNC93B1, VPS53, WAPL, WDR25, WIPF1, XYLB, YTHDC1, ZNF391, ZNF440, ZNF614, ZNF839, ZPR1P1, ZXDB

Down-regulated or lower (300):
AASS, ABCB11, ABI3BP, ACAT2, ACRV1, ADAM20, ADAM22, ADAM7, ADAMTS9, ADCY10, ANKRD34C, ANKRD36BP2, ARFGAP2, ARHGAP1, ARIH2, ASCL2, ATAD3A, ATG10, ATP2B3, ATP6V0A2, AUNIP, BCAT2, BCS1L, BMP8B, BRCA1,
BTN2A3P, C2CD5, C2orf72, CAB39L, CALCR, CAPN10, CAT, CD160, CDC14A, CDC20, CDC45, CDCA8, CDK10, CDX2, CEACAM4, CEBPB, CENPM, CFAP70, CHAF1A, CHRNB3, CHRNB4, CLEC4M, CLSTN1, CNOT9, COQ3,
CPLANE2, CRISP1, CST8, CT55, CTAGE1, CTSO, CYLC1, CYP2C19, CYP2U1, DCAF17, DDX49, DEFB126, DELEC1, DHODH, DKFZP434A062, DLGAP2, DLK2, DNAJC16, DPH5, DSCC1, DUT, E2F1, E2F4, ECH1, EDC4,
EEF1A1, EFR3B, EIF2B3, ELK4, EPM2A, ERCC8, ESS2, EXOSC2, EXOSC4, EXOSC7, FAM224A, FAM66D, FAM76A, FANCA, FASTKD4, FBXW4P1, FETUB, FHL5, FSHR, GAN, GATA2, GDAP2, GFER, GNG13, GOLGA6A,
GOSR2, GPR50, GPRIN2, GPT, GPX5, GRIA4, GRIN2B, GRIP2, GRTP1, GSN-AS1, GSTT4, GUCA1B, HAAO, HAP1, HEMK1, HGH1, HNF4G, HOXD9, HSD17B10, IFNA10, IGH, IKZF2, IL12A, IL19, IL21,
INTS15, IPO9, ITPA, KCNA4, KCNAB3, KIAA0087, KIAA0509, KIF15, KIR2DL1, KLF12, KLHL22, KLRD1, KRT32, KRT84, LBR, LENEP, LGALS4, LINS1, LOC100131510, LOC100506571, LOC220077, LOC644450, LRP3, LRRC14, LRRN2,
LUZP2, LZTR1, MAGEB3, MAGEB4, MBL1P, MCF2, MCM3AP, MIA2, MID2, MLL4, MPPED1, MROH9, MRPL12, MRPS16, MTHFD2, MTNR1A, MTNR1B, MYH15, MYO1C, NAA60, NCAPH2, NCKIPSD, NCLN, NEUROD2, NEUROD6,
NFX1, NKAIN1, NLE1, NOC4L, NOL12, NOP56, NOS1, NPDC1, NR1I3, NUBP2, NUP133, NUP50, OR1D2, OR2S2, OR3A2, OR7C2, PARP11, PAX1, PGAP2, PHF24, PHLDB1, PKMYT1, PLA2G2E, PLA2G3, POLR1E,
POU6F1, PPARD, PRDM11, PRDM5, PRIM2, PRPS1L1, PRR3, PSG1, PSG11, PTCH2, PUS1, PYCR1, QSER1, QTMAN, RAB11FIP3, RAD51, RBMY2FP, RECQL4, REG1CP, REXO4, RFC4, RGSL1, RHOT2, RORB, RPL13A,
RPL23AP53, RPL3, RPL30, RPL41, RPS10, RPS12, RPS18, RPS2, RPS27, RRP8, RTL10, SBSPON, SCARB1, SCGB1D2, SCLY, SCMH1, SDC1, SETDB1, SFI1, SLC19A1, SLC25A4, SLC30A3, SLC5A6, SLC6A2, SLCO1A2,
SMG6, SMPD2, SNRPD3, SPIDR, SRRM2, STUB1, TAF6L, TBX2, TCF20, TCL6, TEDC2, TELO2, TGM5, THG1L, THOP1, TIMELESS, TIMM8A, TIMP1, TLE1, TLL2, TMEM222, TMPRSS5, TNN, TOP3A, TOP3B,
TRAIP, TRAP1, TRMT2A, TTC21B, ULK4, UMPS, USP22, VARS1, VPS13B, WDR4, WDR46, WDR73, WHR1, WRNIP1, YBX2, ZNF142, ZNF234, ZNF419, ZNF446, ZNF507, ZNF613, ZNF639, ZNF695, ZNF696, ZNF75D

Gene list: TBXA2R knockdown 96h HT29
